Set: CPC019 MCF7 6H-BRD-K76042595-10.0
Species: Homo sapiens
Database: Enrichr library LINCS L1000 Chem Pert
Set type: genes differentially expressed after treatment with a drug or compound
Resource: https://clue.io/

Up-regulated or higher (83):
- ABI2 (abl interactor 2)
- ADH5 (alcohol dehydrogenase 5 (class III), chi polypeptide)
- AGO2 (argonaute RISC catalytic component 2)
- AKAP13 (A-kinase anchoring protein 13)
- ANXA2P1 (annexin A2 pseudogene 1)
- ANXA2P2 (annexin A2 pseudogene 2)
- ARHGAP11A (Rho GTPase activating protein 11A)
- ARID4B (AT-rich interaction domain 4B)
- ASAH1 (N-acylsphingosine amidohydrolase 1)
- ASRGL1 (asparaginase and isoaspartyl peptidase 1)
- ATP6V0A1 (ATPase H+ transporting V0 subunit a1)
- AURKA (aurora kinase A)
- BTF3P11 (basic transcription factor 3 pseudogene 11)
- CCDC86 (coiled-coil domain containing 86)
- CCL2 (C-C motif chemokine ligand 2)
- CCND2 (cyclin D2)
- CD47 (CD47 molecule)
- CDC14B (cell division cycle 14B)
- CEP68 (centrosomal protein 68)
- CEP76 (centrosomal protein 76)
- CHAC1 (ChaC glutathione specific gamma-glutamylcyclotransferase 1)
- CLEC4A (C-type lectin domain family 4 member A)
- CLU (clusterin)
- CNDP2 (carnosine dipeptidase 2)
- CNOT3 (CCR4-NOT transcription complex subunit 3)
- CNOT8 (CCR4-NOT transcription complex subunit 8)
- COMMD8 (COMM domain containing 8)
- COPS7B (COP9 signalosome subunit 7B)
- COPS8 (COP9 signalosome subunit 8)
- CRELD2 (CRELD disulfide isomerase 2)
- CYP2W1 (cytochrome P450 family 2 subfamily W member 1)
- CYP51A1 (cytochrome P450 family 51 subfamily A member 1)
- DHX38 (DEAH-box helicase 38)
- DICER1 (dicer 1, ribonuclease III)
- DPF2 (double PHD fingers 2)
- DTNA (dystrobrevin alpha)
- EDEM1 (ER degradation enhancing alpha-mannosidase like protein 1)
- EID1 (EP300 interacting inhibitor of differentiation 1)
- EML3 (EMAP like 3)
- EML4 (EMAP like 4)
- ENPP1 (ectonucleotide pyrophosphatase/phosphodiesterase 1)
- ENSA (endosulfine alpha)
- GABPB1 (GA binding protein transcription factor subunit beta 1)
- GNL3L (G protein nucleolar 3 like)
- HAVCR1 (hepatitis A virus cellular receptor 1)
- HUNK (hormonally up-regulated Neu-associated kinase)
- HUS1 (HUS1 checkpoint clamp component)
- IFI44L (interferon induced protein 44 like)
- IFT81 (intraflagellar transport 81)
- IGF1R (insulin like growth factor 1 receptor)
- IGF2R (insulin like growth factor 2 receptor)
- IGFALS (insulin like growth factor binding protein acid labile subunit)
- IL22RA1 (interleukin 22 receptor subunit alpha 1)
- IL6ST (interleukin 6 cytokine family signal transducer)
- INPP4A (inositol polyphosphate-4-phosphatase type I A)
- ITGA2B (integrin subunit alpha 2b)
- KCNQ2 (potassium voltage-gated channel subfamily Q member 2)
- KLF9 (KLF transcription factor 9)
- MARS1 (methionyl-tRNA synthetase 1)
- MIA2 (MIA SH3 domain ER export factor 2)
- MPC2 (mitochondrial pyruvate carrier 2)
- MTCL1 (microtubule crosslinking factor 1)
- NCK1 (NCK adaptor protein 1)
- NPRL3 (NPR3 like, GATOR1 complex subunit)
- NUP210 (nucleoporin 210)
- PGAM1 (phosphoglycerate mutase 1)
- PHC1 (polyhomeotic homolog 1)
- POU4F2 (POU class 4 homeobox 2)
- PPP1R7 (protein phosphatase 1 regulatory subunit 7)
- PRKCI (protein kinase C iota)
- PRPF4 (pre-mRNA splicing tri-snRNP complex factor PRPF4)
- RELB (RELB proto-oncogene, NF-kB subunit)
- RPS6KB1 (ribosomal protein S6 kinase B1)
- SLC27A3 (solute carrier family 27 member 3)
- SMAD3 (SMAD family member 3)
- SMC3 (structural maintenance of chromosomes 3)
- SNHG20 (small nucleolar RNA host gene 20)
- TALDO1 (transaldolase 1)
- TANC2 (tetratricopeptide repeat, ankyrin repeat and coiled-coil containing 2)
- TBC1D9B (TBC1 domain family member 9B)
- TCP10L (t-complex 10 like)
- YME1L1 (YME1 like 1 ATPase)
- ZNF586 (zinc finger protein 586)

Down-regulated or lower (47):
DNAJC22, HDLBP, RAB11FIP2, RALGDS, CASP10, FOXG1, CDKN1C, TLN2, AGER, BRCA2, COMT, GOLGA1, ASGR2, ALOX5AP, EIF1B, DRAP1, EEF1D, CCL19, GUCY1B1, IDE, BMP3, BIRC5, BLZF1, EPHA7, CDH10,
DCAF7, H2BC5, APOC4, BGN, CAMK1G, NMT1, GUF1, ATXN7L1, RAE1, LPGAT1, CIB2, EMC7, NRF1, QTGAL, CD3E, ALDH3A1, BCL7A, CASKIN2, ASAP3, HSD17B12, BABAM2, HBS1L
